# BRD-K18595892_1-{[2-(4-chlorophenyl)-5-methyl-1,3-oxazol-4-yl]methyl}-N-[2-(dipropylamino)ethyl]piperidine-4-carboxamide_A549_24.0_h_10.0_um

Organism: Homo sapiens
Source: Harmonizome dataset LINCS L1000 CMAP Signatures of Differentially Expressed Genes for Small Molecules
Set type: small molecule perturbation
Association: gene-small molecule associations by differential expression of gene following small molecule perturbation
Measurement: gene expression by L1000 assay

Increased expression (56):
- INSIG1 (insulin induced gene 1)
- GCLC (glutamate-cysteine ligase catalytic subunit)
- VCAN (versican)
- HGF (hepatocyte growth factor)
- CYB561 (cytochrome b561)
- AREG (amphiregulin)
- NSDHL (NAD(P) dependent 3-beta-hydroxysteroid dehydrogenase NSDHL)
- EGR1 (early growth response 1)
- PDGFRL (platelet derived growth factor receptor like)
- CAPG (capping actin protein, gelsolin like)
- JADE2 (jade family PHD finger 2)
- ALDOC (aldolase, fructose-bisphosphate C)
- FDFT1 (farnesyl-diphosphate farnesyltransferase 1)
- GRN (granulin precursor)
- EBP (EBP cholestenol delta-isomerase)
- HOPX (HOP homeobox)
- HMGCR (3-hydroxy-3-methylglutaryl-CoA reductase)
- PHYH (phytanoyl-CoA 2-hydroxylase)
- CYP51A1 (cytochrome P450 family 51 subfamily A member 1)
- TSPAN13 (tetraspanin 13)
- NEU1 (neuraminidase 1)
- RGS13 (regulator of G protein signaling 13)
- CITED2 (Cbp/p300 interacting transactivator with ED-rich tail 2)
- IDI1 (isopentenyl-diphosphate delta isomerase 1)
- PTGER4 (prostaglandin E receptor 4)
- IDH1 (isocitrate dehydrogenase (NADP(+)) 1)
- CSTA (cystatin A)
- IGFBP7 (insulin like growth factor binding protein 7)
- SCPEP1 (serine carboxypeptidase 1)
- SCD (stearoyl-CoA desaturase)
- CEACAM5 (CEA cell adhesion molecule 5)
- CD14 (CD14 molecule)
- MAFB (MAF bZIP transcription factor B)
- DHCR7 (7-dehydrocholesterol reductase)
- G0S2 (G0/G1 switch 2)
- PROM1 (prominin 1)
- EGR3 (early growth response 3)
- MSMO1 (methylsterol monooxygenase 1)
- PSPH (phosphoserine phosphatase)
- MANSC1 (MANSC domain containing 1)
- PFKFB3 (6-phosphofructo-2-kinase/fructose-2,6-biphosphatase 3)
- HMGCS1 (3-hydroxy-3-methylglutaryl-CoA synthase 1)
- TSPAN8 (tetraspanin 8)
- MB (myoglobin)
- LDLR (low density lipoprotein receptor)
- SLC2A6 (solute carrier family 2 member 6)
- FTH1 (ferritin heavy chain 1)
- MAP4K4 (mitogen-activated protein kinase kinase kinase kinase 4)
- 1060P11.3
- ELOVL6 (ELOVL fatty acid elongase 6)
- LIPA (lipase A, lysosomal acid type)
- HPGD (15-hydroxyprostaglandin dehydrogenase)
- PKM (pyruvate kinase M1/2)
- PXDN (peroxidasin)
- GNPDA1 (glucosamine-6-phosphate deaminase 1)
- RAP1GAP (RAP1 GTPase activating protein)

Decreased expression (16):
- ACTN1 (actinin alpha 1)
- AHNAK (AHNAK nucleoprotein)
- AKAP12 (A-kinase anchoring protein 12)
- ANXA1 (annexin A1)
- CD8A (CD8 subunit alpha)
- CEBPZ (CCAAT enhancer binding protein zeta)
- CRIP1 (cysteine rich protein 1)
- ELP1 (elongator acetyltransferase complex subunit 1)
- HLA-DQA1 (major histocompatibility complex, class II, DQ alpha 1)
- HSP90B1 (heat shock protein 90 beta family member 1)
- KRT7 (keratin 7)
- LUC7L3 (LUC7 like 3 pre-mRNA splicing factor)
- PEG3 (paternally expressed 3)
- PWP1 (PWP1 homolog, endonuclein)
- TPD52L1 (TPD52 like 1)
- TSPAN6 (tetraspanin 6)
